Organism: Homo sapiens
Source: Harmonizome dataset LINCS L1000 CMAP CRISPR Knockout Consensus Signatures
Set type: gene perturbation
Association: gene-gene associations by differential expression of gene A following perturbation of gene B
Measurement: gene expression by L1000 assay

Increased expression (249):
MX1, ISG15, IFIT1, IFI44L, IFI6, IFI27, TSPAN8, TLR4, HMOX1, HSPA1A, MSX1, DNAJB2, IFI44, ELK3, TM4SF1, BST2, AMDHD2, CXCL10, MVP, PARP12, MRPS30, ADAMTS1, OAS2, IL32, EMP1,
OAS3, MET, ETS2, TGFBI, SPRED2, TYMP, MX2, CFB, RIN2, SLC7A11, IFIT3, DEPP1, HERC6, LAMB3, PGGHG, VNN1, S100A2, CD55, XAF1, MAGEA3, GNG11, BIK, JPT2, HSPB1, EFNA1,
STAT1, TAP1, TNFAIP3, DSP, GAB2, LGALS4, KRT17, DNAJA3, CXCL8, ZNF318, ROBO1, KANK1, HOXB6, JMJD6, LAMC2, RELB, CD163, CPS1, PFKP, BMP2, PSMB8, PLOD3, SYBU, UBE2L6, SH3TC1,
TEX10, IRF7, ISG20, LGALS3BP, MYO10, LTBP2, IFI35, C1RL, VPS37B, IGF2R, CFH, MTUS1, JUNB, ACKR3, TNFRSF1A, BTBD3, ITPR3, PER1, ODC1, SLC22A1, AKAP8, NPC1, MAGEA1, FADS3, SDC4,
GBP2, RABEP2, CDH17, CCND3, SLC12A2, FBN2, CST3, KRT14, MAGEA12, C9, ATP9A, VPS72, KLHL21, NFKBIA, CXCL5, TRAF3IP2, TCIM, CDKN1A, SCG5, TMBIM1, FAM50A, DRAM1, IRF9, CDIPT, SERPING1,
HSPA6, DUSP7, MGLL, MYO6, ADGRE5, MAGEA4, CLTB, MEIS1, IL6ST, MAP7, TNIP1, CALCOCO2, MYC, SFTPB, HMGCS1, POLDIP2, KLF4, CXCL11, KLF6, CXCL2, UGT2B4, KRT6A, NSFL1C, TRIM14, PXDN,
GOLGA2, SLC2A6, CCN3, APOC3, C1QA, RRAD, LIMS1, IGF1R, DOCK9, TTR, TNFRSF10B, FOXF1, ATF3, LRIG1, MAP3K7CL, PLCB4, NUPR1, PRSS21, PMP22, PRAME, STK32B, APOA1, CXCL13, OXSR1, ADM,
SAMD9, TCIRG1, SH3BP4, OAS1, DLX2, UGT2B17, TRIM22, SFN, CD9, ABCC1, ATG101, CHN1, DBN1, C4BPA, HOXB2, CDR2L, CRP, AGR2, GBP1, ITGA5, MPRIP, FYN, OPTN, PMEPA1, CYTH1,
GRK5, STC1, LTBR, TRIB1, CARD10, COL7A1, SOX17, EPN2, USP18, TMEM140, PTP4A3, ADGRE1, SFTPA2, SHTN1, FOSL1, MUC4, RELA, SERPINB2, MLLT3, PRDX1, AKR1C3, PPP4R1, GALNT7, NOP2, RTP4,
MYRF, APOL2, DAAM2, CDA, SLCO3A1, IFITM1, FUCA1, RBPMS, LRP4, RIGI, TACC2, LMNA, PLXNB2, GPC3, CFTR, TWIST1, CPB1, AKAP8L, INPP1, EPHA2, ADSL, C4BPB, STX18, PDE4DIP

Decreased expression (249):
SLC5A6, CYP1B1, CEP15, LTF, NFATC3, HERPUD1, CTSH, BMP4, MAT2A, PLIN2, APOD, TACSTD2, BAMBI, LXN, RNF167, PADI2, GALC, SFRP1, CRABP2, CHRDL1, FABP7, POSTN, ALOX5, CAMP, GPM6B,
PTGER4, LYN, CXCL12, TMT1A, PHLDA1, PRKCB, OLFM4, LITAF, OPN3, HPGD, NTS, ARMCX1, PLK2, TRIB2, SNCA, KRT19, DEFA4, BBOX1, METRN, BPI, MDFIC, NR2F2, SELENBP1, SLC6A14, BANK1,
HS2ST1, ANXA1, CYP4B1, SCD, CXCL14, S100P, ATP6V1D, SKAP2, DNAJB9, PRG2, RNASE6, TSPO, GJA1, ACTA2, PYCARD, PARM1, FKBP1B, RGS4, MAGEH1, CST7, CEACAM8, PCP4, DCXR, TEX30, CTSD,
NEBL, CNN3, KIF20A, NHERF1, TAGLN, CDKN1B, PSMD4, JCHAIN, MMP8, AHSP, TMEM158, SERPINF1, KRT23, FASN, ANXA3, TESC, FRZB, ARL6IP1, MS4A3, RETN, CDK14, TMSB15A, FABP4, PCSK1N, CRABP1,
PECR, HLA-DQA1, TM7SF2, CAMK2N1, DBF4, IDH2, IPO13, TENT5C, ADGRG6, LCN2, AOC1, COCH, CLDN8, OAT, UGCG, CELSR2, FXYD2, TUBB2A, PRKD3, B3GNT2, EAF2, P2RX5, IGFBP4, S100A7, SMYD3,
ID4, MSMB, NDRG2, XIC, S100A9, CCNA2, PLAT, PNMA2, CHI3L1, MRS2, GREB1, MGP, AMZ2, CHI3L2, GTPBP8, MAD2L1, CD177, DCUN1D4, GPR65, KCNJ15, PRKACB, DENND1B, CLC, GABRP, MAGT1,
RNPS1, S100A12, SKIC8, CAPG, CCND2, NQO2, UMOD, RNASE2, LCP1, CITED2, BEX1, IGFBP5, RADX, ELF5, C1orf54, MEIS2, SGPP1, HLA-DOB, CA2, PEG10, TMEM38B, XYLT1, RRM2, RPA3, CADPS2,
SLC4A4, TCN1, SLC15A2, ARID4A, MAOA, CA4, SH3YL1, CNIH3, CRISP3, TSPAN7, HMGB2, MYCN, LGALS1, CTSW, NR2F1, MPO, PIR, PITX3, AZGP1, PPP1R16B, GALNT1, CD36, EPHX1, EGF, SEMA4A,
SNX10, CSRP3, OCRL, H1-2, ZNF226, SPINT2, HLA-F-AS1, QPCT, GLO1, SPTSSA, DKK1, INSIG1, COL4A3, CDC42EP3, GATM, PLP1, HILPDA, SLCO4C1, MREG, NEK2, BCL11A, NANOG, PTGER3, PTK2B, ARL5A,
PRDX2, CD48, RNF128, SLC4A1, GBA3, DMTF1, LIN28A, ARHGEF9, PDCD4, SNRPG, AK4, IFNAR1, RGCC, ARG2, PROM1, ARMCX2, OLFML3, MATN2, RARRES2, FHOD3, LPAR6, DPYSL2, LMAN1, STXBP2

Gene set: CD160
CD160 molecule. CD160 is an 27 kDa glycoprotein which was initially identified with the monoclonal antibody BY55. Its expression is tightly associated with peripheral blood NK cells and CD8 T lymphocytes with cytolytic effector activity. The cDNA sequence of CD160 predicts a cysteine-rich, glycosylphosphatidylinositol-anchored protein of 181 amino acids with a single Ig-like domain weakly homologous to KIR2DL4 molecule. CD160 is expressed at the cell surface as a tightly disulfide-linked multimer. RNA blot analysis revealed CD160 mRNAs of 1.5 and 1.6 kb whose expression was highly restricted to circulating NK and T cells, spleen and small intestine. Within NK cells CD160 is expressed by CD56dimCD16+ cells whereas among circulating T cells its expression is mainly restricted to TCRgd bearing cells and to TCRab+CD8brightCD95+CD56+CD28-CD27-cells. In tissues, CD160 is expressed on all intestinal intraepithelial lymphocytes. CD160 shows a broad specificity for binding to both classical and nonclassical MHC class I molecules. [provided by RefSeq, Jul 2008] (NCBI Entrez Gene Database, 11126)
Link: https://ncbi.nlm.nih.gov/gene/11126
